# YBX1 SIRNA BT549 HUMAN GSE79586 RNASEQ UP

Organism: Homo sapiens
Source: ChEA3 benchmark signatures
Content: genes that go up after a single transcription factor is knocked out, knocked down or overexpressed (GEO study)

Genes (295):
PPP1CA, MYL6, PDIA4, OPN3, FNTA, PDE1C, SMURF2, PABPC1, EIF3B, ROBO1, CD81, COL1A2, UBAP2L, TANC2, SLIT3, RNF38, HIPK3, NIBAN2, DICER1, HSPA9, SH3BGRL3, TNS3, SELENON, WDR1, EMP1,
SIM1, PJA2, ATP6V0E1, PEG10, PLOD3, PANK3, BMP2K, EGFR, ITGAV, ST13, TPM2, ATP1B1, HSP90B1, TRAPPC1, SUN1, TFAP2A, PGK1, LAPTM4B, NR2F2, ATP2A2, RPL30, STT3B, S100A10, AIDA, CAVIN1,
VIRMA, MT1E, OLFM1, HACD3, CALR, SPARC, ANXA2, TGFBR1, PTK7, RBM3, TTC3, GPX4, BSG, RPL26, KIF1B, REEP3, SURF4, YWHAB, RPL11, PRDX1, G6PD, COL15A1, CNKSR3, MCL1, STAT3,
YWHAE, KIF1C, ADGRL2, RPL5, COL6A1, ENTPD2, ADAM9, PGAM4, PRPF8, ZNF217, WWP1, UBE2V1, CLU, RNASE1, TGFBR3, MT2A, MT-ND3, WNK1, NOTCH3, ATP5F1E, SKI, PIK3R3, RPS14, WLS, ALDOA,
ATP13A3, OGA, GRN, NXN, ANXA5, PDIA3, BNIP3L, PPP2CB, STMN3, MAPRE1, PEDS1, MORF4L1, NQO1, MAPK6, ACER3, SIN3A, ACTB, CUL4B, ENO1, PPT1, RPL13A, CNOT7, RPL39, RBFOX2, HMGB1,
SDC3, NT5E, PHLDA1, APP, MGP, C1QBP, COL5A1, ZBTB10, CTSD, LAMP1, CTNNA1, USP9X, PLBD2, ANXA1, TNFRSF21, ELOVL5, TUBB3, FBXO32, HS2ST1, ATP6AP1, RPS28, ID3, LAMC1, RPL37, ANXA6,
PTPRK, SNX6, IGF2BP3, FTL, TIPARP, GAPDH, LOX, GABARAP, TENT5A, VIM, SECTM1, PAIP2, GJA1, RPS24, TMSB4X, PDIA6, APLP2, PTMS, SNRNP200, IGF2R, QKI, SVIL, NCSTN, VCL, HSPD1,
SPON2, MYOF, FBLN2, ARHGEF12, LDHB, RDH10, BLTP2, DDOST, SLC5A3, TIMP2, EIF4G2, GRINA, CD47, ZNFX1, LRPPRC, COL4A5, CAV2, SMARCC1, IQGAP1, PTK2, RPL37A, EEF1G, PSME1, VDAC1, TPM1,
CRK, SLC6A8, B2M, CDKN2C, PPP2R1A, RPL22, PGRMC2, GNS, CDK6, ARPC5, RPS27, CCND1, LAMP2, COLGALT1, ALDH3A2, CDKN2B, RPS23, H2AC6, MGAT4B, CMPK1, MED13L, CSF1, RPL7A, NUDT4, NLN,
HSP90AB1, EIF4B, CDKN1B, PTTG1IP, PPP2R1B, PNRC2, CTSB, YWHAZ, VCP, PAPPA, SDHA, NT5C2, LAPTM4A, H3-3A, MAN1A1, MARCHF6, RPL28, HMGA2, ATP5F1A, EIF4EBP2, MOV10, TRIB1, RPS8, TSC22D1, RPS18,
STMN1, RPL32, RABEP1, TPP1, PIK3R1, MT-CO3, GNB1, CHD3, SUB1, AGO2, CD164, TMEM64, ITGB1, FTH1, EIF3E, CNBP, RPL35A, ABL2, CCT6A, MCFD2, CD44, PTPRG, SOX4, PYGB, TPT1,
MT1X, SERPINH1, SCARA5, COL3A1, TGFBR2, PRDX5, TNRC6A, CDC42, SERF2, NDST1, PRPF6, TAGLN, ACTG1, AP2M1, NFE2L1, GMFB, NCBP2, RPL7, HSPA5, CLTC
